Set: CPC013 HCC515 6H-c8273-10.0
Species: Homo sapiens
Database: Enrichr library LINCS L1000 Chem Pert
Set type: genes differentially expressed after treatment with a drug or compound
Resource: https://clue.io/

Up-regulated or higher (54):
ABHD2 ACAP1 ACTL8 APOOL ARID5B AVEN BCLAF1 BTNL3 CALM1 CAV1 CCL18 CDC14A CDY1 CHCHD7 CHRNA4 CNPY4 CRYGB CRYGC CYB5B DCAF11 DHRS12 DHRS7 DNAJC6 EPB41L2 EYA2
FBLN2 FSTL3 GATA1 HNRNPH2 HTR3A INHBE JPT2 LYRM1 MMP2 NFATC4 NOSIP PCLAF PIGB POLG2 PPIL2 PRAMEF11 PTGDR REX1BD SPAG7 STK10 SYK TCERG1 TCF12 TG TSC22D3
UBQLN2 UGDH WSB1 WWC2

Down-regulated or lower (36):
- GATA3 (GATA binding protein 3)
- CNOT4 (CCR4-NOT transcription complex subunit 4)
- ELOVL6 (ELOVL fatty acid elongase 6)
- DTX3 (deltex E3 ubiquitin ligase 3)
- BDH2 (3-hydroxybutyrate dehydrogenase 2)
- EDEM1 (ER degradation enhancing alpha-mannosidase like protein 1)
- ZNF862 (zinc finger protein 862)
- CPNE6 (copine 6)
- BATF (basic leucine zipper ATF-like transcription factor)
- ZNF821 (zinc finger protein 821)
- PRDX6 (peroxiredoxin 6)
- NR0B2 (nuclear receptor subfamily 0 group B member 2)
- NCK2 (NCK adaptor protein 2)
- PRPF18 (pre-mRNA processing factor 18)
- DPF2 (double PHD fingers 2)
- ANK1 (ankyrin 1)
- ZNF83 (zinc finger protein 83)
- ZBTB35 (zinc finger and BTB domain containing 35)
- DNAJC4 (DnaJ heat shock protein family (Hsp40) member C4)
- CAD (carbamoyl-phosphate synthetase 2, aspartate transcarbamylase, and dihydroorotase)
- OR1D2 (olfactory receptor family 1 subfamily D member 2)
- TLE6 (TLE family member 6, subcortical maternal complex member)
- DNAH17 (dynein axonemal heavy chain 17)
- CEP135 (centrosomal protein 135)
- CHML (CHM like Rab escort protein)
- CCNC (cyclin C)
- NR0B1 (nuclear receptor subfamily 0 group B member 1)
- AP1M2 (adaptor related protein complex 1 subunit mu 2)
- RAB3GAP1 (RAB3 GTPase activating protein catalytic subunit 1)
- MSX1 (msh homeobox 1)
- GAS2 (growth arrest specific 2)
- BICD2 (BICD cargo adaptor 2)
- SH3BP5 (SH3 domain binding protein 5)
- L1CAM (L1 cell adhesion molecule)
- AURKA (aurora kinase A)
- GPRASP3 (G protein-coupled receptor associated sorting protein family member 3)
